# LJP007 HCC515 24H-NVP-TAE226-0.37

Organism: Homo sapiens
Source: Enrichr library LINCS L1000 Chem Pert
Set type: genes differentially expressed after treatment with a drug or compound
Resource: https://clue.io/

Up-regulated or higher (38):
- SNHG14 (small nucleolar RNA host gene 14)
- H2AC6 (H2A clustered histone 6)
- C1RL (complement C1r subcomponent like)
- OXA1L (OXA1L mitochondrial inner membrane insertase)
- CHI3L1 (chitinase 3 like 1)
- CHST15 (carbohydrate sulfotransferase 15)
- MAPT (microtubule associated protein tau)
- KYNU (kynureninase)
- WDTC1 (WD and tetratricopeptide repeats 1)
- COMP (cartilage oligomeric matrix protein)
- ITGBL1 (integrin subunit beta like 1)
- PON2 (paraoxonase 2)
- F13A1 (coagulation factor XIII A chain)
- PXDN (peroxidasin)
- CXCL5 (C-X-C motif chemokine ligand 5)
- RARRES1 (retinoic acid receptor responder 1)
- SERPINA1 (serpin family A member 1)
- AKR1C3 (aldo-keto reductase family 1 member C3)
- CITED2 (Cbp/p300 interacting transactivator with ED-rich tail 2)
- CP (ceruloplasmin)
- WSB1 (WD repeat and SOCS box containing 1)
- BGN (biglycan)
- ZMYND8 (zinc finger MYND-type containing 8)
- TXNIP (thioredoxin interacting protein)
- NEAT1 (nuclear paraspeckle assembly transcript 1)
- SEL1L3 (SEL1L family member 3)
- LEPROT (leptin receptor overlapping transcript)
- PDLIM5 (PDZ and LIM domain 5)
- ALDH1A1 (aldehyde dehydrogenase 1 family member A1)
- NNMT (nicotinamide N-methyltransferase)
- GLG1 (golgi glycoprotein 1)
- CEBPD (CCAAT enhancer binding protein delta)
- NUDT4 (nudix hydrolase 4)
- FGB (fibrinogen beta chain)
- HSD17B11 (hydroxysteroid 17-beta dehydrogenase 11)
- CLDN10 (claudin 10)
- TDO2 (tryptophan 2,3-dioxygenase)
- IL13RA1 (interleukin 13 receptor subunit alpha 1)

Down-regulated or lower (36):
IRF8, LEFTY1, EZH2, IFI27, PDLIM1, ALDH1A2, GEM, ITM2A, SLC43A3, TFF3, GPRC5A, BTG3, FOSL1, CEACAM1, CRABP1, CDC45, MYBL1, SERPINE2, FABP5, FGFBP1, TUBB6, ETS2, NFIB, G0S2, MYBPC1,
SMS, SERPINB5, SRPX, FXYD6, LGALS1, OLFM4, MALL, SFRP1, HBEGF, SERPINB2, KRT15
